Organism: Mus musculus
Source: Enrichr library HDSigDB Mouse 2021
Set type: gene signatures collected for Huntington's disease research
Resource: https://www.hdinhd.org/

Genes (1449):
Aar2, Aars2, Aasdh, Abcc8, Abcf2, Abhd14b, Abhd17c, Abhd18, Abhd8, Abtb1, Acad11, Acad12, Acadsb, Acbd4, Acer2, Acot11, Acot7, Acox3, Acsl3, Acss1, Actn2, Acvr1, Acvr2a, Acyp1, Ada,
Adamtsl1, Adamtsl2, Adamtsl4, Adar, Adcy1, Adcy4, Adcy6, Adh5, Adi1, Adpgk, Adra1a, Adra1d, Afap1l2, Aff4, Aftph, Agap2, Agbl5, Agrn, Agtrap, Aig1, Aimp2, Akirin1, Akr1a1, Akt2, Alas2,
Aldh1l1, Aldh1l2, Alg10, Alg14, Alox12, Amelx, Amfr, Amigo1, Anapc1, Angel1, Angel2, Angpt1, Ank3, Ankdd1b, Ankmy2, Ankrd23, Ankrd27, Ankrd34a, Ankrd35, Ankrd44, Ankzf1, Ano4, Anxa4, Aopep, Ap1ar,
Ap4b1, Apbb3, Apex2, Apod, Apoe, App, Arfgap2, Arfgef2, Arfip2, Arhgap24, Arhgap44, Arhgef10, Arhgef10l, Arhgef4, Arid5a, Arid5b, Arl6ip5, Armh4, Arrdc3, Arrdc5, As3mt, Ass1, Astn2, Atat1, Atg16l1,
Atg4d, Atoh8, Atp13a1, Atp13a5, Atp1a2, Atp1a3, Atp1b2, Atp1b4, Atp8a2, Atp9a, Atpsckmt, Atrnl1, Atxn10, Atxn7l3, Avil, Axin1, B3gat1, Bag3, Baiap2, Bard1, Bbof1, Bcl10, Bcl7a, Bcl9l, Bgn,
Bicd2, Bicra, Bloc1s4, Bloc1s6, Bmp3, Bmyc, Bnip3, Bphl, Bpnt1, Brca1, Brd3, Brsk1, Btg1, Bzw2, C2cd2, Cables2, Cacna2d2, Cacna2d4, Cadm1, Calm1, Calm3, Calml3, Camk1, Camk1d, Camk2b,
Camk2d, Camk2g, Camkv, Cant1, Capn5, Capn7, Capza2, Capzb, Carmil1, Casp12, Casr, Cat, Catsper2, Catsper4, Cbfb, Cbx4, Ccdc110, Ccdc57, Ccdc85a, Ccm2, Ccn1, Ccnd3, Ccndbp1, Ccni, Cd109,
Cd276, Cd46, Cd68, Cd82, Cdc14b, Cdc27, Cdc37l1, Cdh1, Cdh3, Cdip1, Cdk14, Cdk19, Cdkl1, Cdkl2, Cdkl3, Cdkn1b, Cdkn2c, Cdnf, Cds1, Ceacam2, Celf2, Celsr3, Cenpn, Cep126, Cep128,
Cep20, Cep78, Cep85, Cept1, Cetn3, Cfhr4, Chac1, Chm, Chmp2b, Chn2, Chrdl2, Chrna4, Chrna7, Chrna9, Chrnd, Chst11, Cilk1, Cilp, Cimap1c, Cimap3, Cish, Cited1, Cited4, Clca1, Cldn1,
Cldn19, Cldnd1, Clec18a, Clip3, Clk2, Clstn2, Clu, Cmbl, Cmc2, Cmpk2, Cmtm6, Cnnm2, Cntnap2, Cntnap4, Coasy, Col14a1, Col4a1, Col5a1, Col7a1, Comtd1, Coprs, Coq10b, Coq8b, Coro2b, Cpd,
Cpeb1, Cpeb2, Cpne2, Cpne3, Cpped1, Cpsf1, Cpsf4, Crcp, Crebl2, Crim1, Crip3, Crmp1, Crot, Crtc2, Csde1, Cspg4, Cst6, Ctnna3, Ctr9, Ctsk, Cul7, Cux2, Cxadr, Cxcl16, Cyb5d2,
Cyb5rl, Cyp20a1, Cyp26b1, Cyp46a1, Cyp7b1, Cyth1, Dab2, Dact2, Daglb, Dars2, Dbt, Dcaf12, Dcaf12l1, Dcaf5, Dcaf7, Dck, Dclre1a, Dcun1d2, Ddb2, Ddit3, Ddx31, Ddx3y, Ddx60, Deup1, Dgka,
Dgkz, Dglucy, Dhcr7, Dhdds, Dhdh, Dhx9, Diaph1, Dip2b, Dipk1b, Dixdc1, Dkc1, Dkk3, Dlg4, Dmac2, Dmpk, Dnaja4, Dnajb2, Dnajb9, Dnajc1, Dnajc3, Dnal4, Dnase1, Dnase2b, Dnm1, Dnmt1,
Dot1l, Dpp8, Dpp9, Drc8, Drosha, Dscam, Dstn, Dtd1, Dtx3l, Dus2, Dus4l, Dusp18, Dusp23, Dusp3, Dusp5, Dusp7, Dusp8, Dvl3, Dyrk1b, Dyrk2, Dzank1, E2f2, Ebp, Edem1, Ednra,
Eed, Eef1akmt2, Eepd1, Eid2, Eif2s1, Eif3a, Eif4ebp2, Eif4ebp3, Elk4, Eln, Elovl5, Enah, Enox2, Enpp5, Enpp6, Entpd6, Epas1, Epc2, Ephb6, Epm2a, Epn2, Eppk1, Eps8, Erbb2, Ergic1,
Ergic2, Erlin1, Evc, Evi2a, Exoc2, Exoc3l4, Exph5, Ext2, F3, Faap20, Faap24, Faf1, Faf2, Fam107b, Fam110a, Fam117a, Fam131c, Fam13b, Fam167a, Fam171b, Fam174c, Fam186b, Fam234b, Fam241b, Fam50a,
Fam78a, Fam78b, Farp1, Fasn, Fbln5, Fbrsl1, Fbxl14, Fbxl15, Fbxl20, Fbxl22, Fbxl5, Fbxo21, Fbxw5, Fcer1a, Fchsd1, Fech, Fez2, Fgfrl1, Fgl2, Fhl1, Fhl2, Fhod1, Fhod3, Fignl1, Flnc,
Flot1, Flvcr2, Flywch1, Fmo5, Fndc3a, Fndc5, Fnta, Folh1, Folr1, Fosl1, Foxd1, Foxo4, Fpgt, Frem2, Frmd4b, Frmd5, Fstl3, Fubp1, Fundc1, Fus, Fzd1, Fzd5, G6pc3, Gabpb1, Gabre,
Gabrg1, Galnt17, Galnt7, Ganc, Gata2, Gbe1, Gbp11, Gbp2b, Gca, Gch1, Gck, Gdpd1, Gdpd5, Gfi1, Gfod2, Gfpt2, Gga2, Ggh, Gipc3, Gja4, Gjb1, Gli2, Gli3, Glis3, Glod4,
Gna12, Gnai1, Gnal, Gnl3l, Golga5, Golga7b, Golim4, Gorasp1, Gosr2, Got2, Gp1ba, Gpcpd1, Gpd2, Gpld1, Gpr137, Gpr146, Gpr176, Gpr27, Gprc5c, Gpt2, Gpx3, Gramd4, Grb14, Grem2, Grin3b,
Grina, Grk5, Gsdme, Gsr, Gsta13, Gstcd, Gstm2, Gtf2ird1, Gulp1, Gys1, H2bc6, Hacd3, Hadhb, Has1, Hbp1, Hcfc1r1, Hcn2, Hcn4, Hdac10, Hdac11, Hdac8, Heca, Helb, Hgsnat, Hif1an,
Hip1r, Hirip3, Hivep1, Hk2, Hlx, Hnrnpab, Homer1, Hoxa10, Hoxa11, Hoxb5, Hoxc10, Hoxc11, Hoxc9, Hoxd10, Hr, Hsd3b7, Hsdl1, Hsdl2, Hsp90aa1, Hspa2, Hspa5, Hspa8, Hspb1, Hspb6, Htra1,
Htra4, Iah1, Icam4, Id4, Idh1, Ids, Ifit2, Ifit3, Ifngr2, Ift25, Ift81, Igbp1, Igf1, Igf2, Igfbp2, Igfbp3, Igfbp5, Igflr1, Ikzf4, Il12rb2, Il1rapl2, Il33, Il6st, Inf2, Inha,
Ino80c, Inpp1, Inpp4a, Inpp4b, Inpp5a, Inpp5j, Insig1, Insig2, Insyn2b, Ip6k3, Ippk, Iqcg, Irf5, Irgq, Irs1, Irx3, Iscu, Isoc1, Itch, Itga10, Itga5, Itga7, Itgav, Itgb5, Itm2c,
Itprid2, Iws1, Jak3, Jun, Junb, Kansl1l, Kat2b, Katna1, Katnal1, Kbtbd4, Kcna2, Kcna6, Kcnab1, Kcnf1, Kcnh2, Kcnj3, Kcnk5, Kcnn2, Kcnn3, Kcnq3, Kcnq4, Kcns3, Kcnt2, Kcnu1, Kcp,
Kctd10, Kctd4, Kctd6, Khk, Kidins220, Kif11, Kif2a, Kifap3, Klc2, Klc3, Klf7, Klhl23, Klhl32, Klhl34, Klhl36, Klhl8, Kpna1, Kpna3, Krt222, Krtdap, L2hgdh, L3hypdh, Lama5, Lamb2, Lamb3,
Lamc1, Lamc2, Lamp2, Lancl1, Laptm4b, Lbr, Lce1g, Lgals8, Lgr4, Lgr6, Lhx2, Limd1, Lingo1, Lingo3, Lins1, Lmcd1, Lmo1, Lmo4, Lmo7, Lmod1, Lmod2, Lnpk, Lnx1, Lonrf1, Lonrf2,
Lpcat2, Lpin1, Lpin3, Lrp11, Lrp3, Lrpprc, Lrrc20, Lrrc24, Lrrc3b, Lrrc4, Lrrk1, Lsm14a, Lsr, Lta4h, Ltbp1, Ltbp3, Lynx1, Lyrm4, Lzts1, Lzts3, Madd, Mafb, Maged2, Magoh, Magt1,
Mamdc4, Maml3, Manba, Maneal, Manf, Mansc1, Maoa, Maob, Map1a, Map1b, Map2k3, Map2k6, Map3k12, Map7d3, Mapda, Mapk14, Mapk3, Mapk8ip3, Mapkap1, Mapkapk5, Marchf4, Marchf7, Marchf9, Mark1, Mark2,
Mas1, Mb21d2, Mbnl1, Mboat2, Mcam, Mchr1, Mcm3, Mdm2, Me1, Me2, Mecr, Med20, Mef2a, Mettl27, Mex3c, Mgll, Mgst1, Mid1ip1, Mid2, Mief1, Mier2, Mindy1, Mios, Mkks, Mlh3,
Mllt1, Mmd, Mmp16, Mmp2, Mmp9, Mn1, Mnd1, Mob1a, Mob2, Mogs, Mon1b, Morc1, Mrc1, Mrnip, Mrps14, Msh6, Msr1, Msrb1, Mta3, Mtap, Mtarc2, Mtcl1, Mtmr6, Mtpn, Mtrr,
Mtss2, Mtx2, Muc1, Muc4, Mvb12b, Mybph, Mycbp, Myh1, Myh10, Myh6, Myl2, Mylk3, Mymk, Myo1a, Myo1b, Myo5a, Myo5b, Naa16, Naca, Nacc2, Nae1, Naprt, Narf, Nav3, Nbn,
Nbr1, Ncald, Ncam1, Nckap1, Ndel1, Ndrg1, Ndrg3, Necap2, Nectin1, Nedd9, Nefm, Neil2, Nek7, Nes, Neu2, Nf1, Nfam1, Nfatc2, Nfkbid, Nfrkb, Ngef, Ngly1, Nhsl1, Nipa1, Nkain1,
Nlgn1, Nln, Nmd3, Nmi, Noct, Nol10, Nostrin, Notch3, Nova2, Npepl1, Nphp4, Nppa, Nqo1, Nr1h2, Nr4a2, Nrap, Nrg4, Nrgn, Nrip1, Nrtn, Nsg1, Nsun3, Nsun6, Ntng1, Ntng2,
Nudt16, Nudt5, Nudt6, Nup133, Nup188, Nup214, Nxn, Obsl1, Ociad2, Odc1, Odf2, Odr4, Oga, Ogdhl, Ogn, Olfm2, Opn1sw, Optn, Orc2, Orc3, Osbpl10, Osbpl3, Osbpl6, Ostf1, Oxnad1,
Oxtr, P2ry1, Pacs1, Pafah1b3, Paip2b, Paqr3, Paqr7, Paqr8, Paqr9, Pard3b, Parm1, Parp12, Pbx2, Pcbp3, Pcbp4, Pcdhb16, Pcdhb19, Pcdhb4, Pcdhb7, Pcmtd1, Pcyox1, Pde10a, Pde1b, Pde4b, Pde8a,
Pdgfrb, Pdlim7, Pdrg1, Pdxdc1, Peg3, Peli2, Peli3, Penk, Per2, Perp, Pfkfb3, Pgap6, Pgc, Pggt1b, Pgm5, Phf19, Phf20l1, Phf21a, Phka2, Phlda3, Phrf1, Phyhd1, Phykpl, Pi16, Pi4k2b,
Pigc, Pigo, Pigq, Pik3cb, Pink1, Pip5k1b, Pithd1, Pkdcc, Pkhd1, Pkn2, Pkp2, Pla2g12a, Pla2g6, Pla2g7, Plcb4, Plek, Plekha5, Plekha6, Plekhb2, Plekho1, Plgrkt, Plin4, Plin5, Plk5, Plpp3,
Plscr4, Plxdc1, Pmepa1, Pmf1, Pms2, Pnrc1, Poc1a, Pofut4, Poli, Polk, Polq, Polr1b, Polr2m, Pom121, Pomk, Pou6f1, Ppargc1b, Ppm1e, Ppm1n, Ppp1cb, Ppp1r3c, Ppp2r2a, Ppp2r5b, Prc1, Prdm4,
Prelid3b, Prepl, Prickle1, Prickle3, Primpol, Prkab1, Prkab2, Prkag1, Prkag2, Prkar2a, Prkcd, Prkcz, Prkd1, Prmt3, Proser1, Proser2, Proser3, Prr12, Prrc1, Prrg3, Prrt1, Psap, Psca, Pskh1, Psmc6,
Pspc1, Pthlh, Ptk2, Ptk7, Ptpa, Ptpn14, Ptprd, Ptprz1, Pttg1ip, Pum3, Pyroxd1, Qsox1, Rab10, Rab11fip5, Rab12, Rab23, Rab30, Rab42, Rab6a, Rabgap1l, Rabgef1, Rac1, Racgap1, Rad51ap1, Rad52,
Rap1gds1, Raph1, Rarb, Rars2, Rasgef1b, Rasl11b, Rassf5, Rbak, Rbck1, Rbfox1, Rbl2, Rbm10, Rbm38, Rbm4, Rcan1, Rcn3, Rec8, Relch, Relt, Retreg3, Retsat, Rfc3, Rfesd, Rftn1, Rgl2,
Rhbdd1, Rhbdl1, Rhoj, Rhpn2, Riok3, Ripor1, Ripor2, Rnf11, Rnf115, Rnf123, Rnf130, Rnf168, Rnf214, Rnf225, Rock2, Rom1, Rpl34, Rprd1b, Rps6ka3, Rps6kc1, Rrad, Rrp12, Rsad2, Rsrc1, Rtel1,
Rtkn, Rtl1, Rtn3, Rufy3, Rusc2, Rxra, Rxrg, Sac3d1, Sack1d, Sack1h, Samd1, Sap130, Sap30, Saraf, Sars2, Sat1, Sav1, Sbk1, Sc5d, Scamp4, Schip1, Sclt1, Scn1b, Scrn3, Scube1,
Scube2, Sdc2, Sdsl, Sec16a, Sec22b, Sec23b, Sec24b, Selenot, Sema4d, Sephs2, Septin10, Septin7, Serinc3, Serinc4, Serpine1, Serpine2, Sfrp2, Sfrp5, Sfswap, Sfxn4, Sgpp1, Sgsm2, Sh3bp5, Sh3bp5l, Sh3gl3,
Sh3rf3, Shank3, Shbg, Shc4, Shld2, Shmt1, Sidt1, Sigirr, Siglecl2, Sike1, Sir2l1, Slc15a4, Slc16a13, Slc16a2, Slc16a6, Slc16a7, Slc19a1, Slc22a4, Slc22a5, Slc22a7, Slc23a3, Slc24a2, Slc25a22, Slc25a36, Slc25a39,
Slc25a51, Slc26a6, Slc27a1, Slc2a9, Slc30a4, Slc35a2, Slc35a3, Slc35f1, Slc37a1, Slc38a3, Slc39a13, Slc3a1, Slc40a1, Slc43a2, Slc44a2, Slc45a3, Slc46a3, Slc47a1, Slc68a1, Slc6a13, Slc7a1, Slc7a5, Slc7a6, Slc9a2, Slc9b2,
Slc9d1, Slco5a1, Slit3, Sln, Smad2, Smad3, Smarcd3, Smc4, Smg5, Smim12, Smndc1, Smoc1, Smox, Smpdl3b, Smurf2, Smyd5, Snd1, Snrnp25, Sntb1, Sntb2, Snx3, Snx5, Sorbs1, Sort1, Sostdc1,
Sox13, Sox4, Sox9, Sp2, Sp3, Spata24, Spata33, Specc1, Spice1, Spock2, Spred3, Spry4, Spsb1, Spsb2, Srebf1, Srebf2, Srek1, Srpk2, Srrm1, Srxn1, Ssr1, Ssr3, Ssx2ip, St3gal2, St3gal5,
St6galnac4, Stab2, Stc2, Stk32b, Stk39, Stmn2, Stom, Strap, Strbp, Strn4, Stxbp3, Sub1, Sulf2, Sun2, Susd6, Sv2a, Syn2, Synj2, Syt3, Syt9, Sytl1, Tab2, Tac1, Tacc2, Taco1,
Taf12, Taf15, Tafa5, Taldo1, Tamm41, Tasp1, Tatdn2, Tbc1d1, Tbc1d17, Tbc1d2, Tbc1d22a, Tbc1d32, Tbp, Tbx18, Tcf19, Tdrd6, Tdrkh, Tecr, Tedc2, Telo2, Tfb2m, Tfcp2, Tgm4, Th, Thbs3,
Them6, Tiam1, Tiam2, Tifa, Timm22, Timm9, Tiparp, Tjap1, Tlcd5, Tle4, Tlr3, Tlr5, Tlr7, Tm4sf1, Tmc7, Tmcc2, Tmem100, Tmem106c, Tmem109, Tmem127, Tmem132a, Tmem135, Tmem143, Tmem150c, Tmem165,
Tmem185a, Tmem192, Tmem201, Tmem209, Tmem237, Tmem253, Tmem266, Tmem267, Tmem268, Tmem41b, Tmem44, Tmem51, Tmem62, Tmem63b, Tmem64, Tmem65, Tmem86a, Tmem87a, Tmem8b, Tmprss13, Tmtc4, Tmub1, Tnfaip1, Tnfaip2, Tnfaip8,
Tnfrsf21, Tnip1, Tnni3, Tnnt1, Top1, Tor1b, Tpm1, Tpm2, Tpm3, Tppp, Tpra1, Tpx2, Traf2, Traf3, Trap1, Trappc14, Trappc5, Trappc6b, Trim16, Trim46, Trim7, Tsks, Tsnax, Tspan14, Tspan4,
Tspan5, Ttc21b, Ttc39c, Ttc9, Tti2, Ttll11, Ttyh3, Tubb6, Tusc1, Twf1, Txndc11, Txnrd1, Uba3, Ubac2, Ubap1, Ubap2, Ube2e3, Ube2g2, Ube2j1, Ube4a, Ube4b, Ubl3, Ubl4a, Ubtd2, Ubxn2a,
Uchl1, Uckl1, Ucp2, Ugdh, Uhrf2, Unc119, Unc5a, Unk, Urgcp, Usf1, Ush1c, Usp21, Usp25, Usp28, Usp53, Usp54, Uvrag, Vamp1, Vapa, Vasp, Vbp1, Vegfd, Vma22, Vps33b, Vps36,
Vps54, Vps72, Vrk3, Vsig4, Vti1a, Vwa1, Vwa3a, Wapl, Wdpcp, Wdr11, Wdr13, Wdr41, Wdr48, Wdr91, Wfikkn2, Wfs1, Wnt9a, Xbp1, Xdh, Xirp1, Xrcc2, Xrcc5, Ydjc, Yipf4, Zbed3,
Zbtb33, Zbtb4, Zbtb7b, Zbtb8os, Zc3h6, Zcchc17, Zcchc9, Zcwpw1, Zdhhc18, Zfand2a, Zfand3, Zfand4, Zfp57, Zfpm1, Zfpm2, Zfr2, Zfyve1, Zglp1, Zhx1, Zmiz1, Zmym2, Zmym6, Zp2, Zranb3

Gene list: Expression In Quadriceps Muscle Of 16 Wk Mbnl1 KO Myotonic Dystrophy Mice GSE39911
Study: GSE39911
